Organism: Homo sapiens
Source: Harmonizome dataset CM4AI KOLF21J CRISPRi Gene Perturbation Atlas
Set type: gene perturbation
Association: gene-gene perturbation associations by differential expression of gene A following perturbation of gene B
Measurement: gene expression by RNA-seq

Increased expression (215):
SLFN11, PON1, TNNI1, WNT3A, HES7, HORMAD2, CNTNAP4, PDZD9, DUSP15, FFAR4, MUC5B, PRSS41, ADRB2, EGFLAM, TNFRSF13C, PARP3, SLC5A2, ADGRE3, ALOX15, CD14, SLC16A11, BTK, TRIM10, KCNJ8, PAX6,
PTGS2, TMC2, THSD1, AIPL1, TNFSF4, STEAP4, GAD2, GAD1, EBI3, HOXB2, BMP5, FOXJ1, SCNN1G, OPRL1, C11orf87, EDDM3A, LCN15, OXCT2, MEIKIN, SMS, LRRIQ4, TMEM121, CD22, TAFA4, MYH7,
TRPC7, BNC1, TSTD2, DUSP8, RD3, PKD2L1, ZNF441, TBX10, TRPA1, CAPN9, ST6GALNAC2, ATP5MGL, C1QTNF12, G6PC1, MYL11, EEF1AKMT4, CFAP65, NIBAN3, SLC7A13, GIPC3, RAG2, CDKN2A, SLC9A2, SLC35D3, IZUMO1,
LIPT2-AS1, SYCP2, NRN1, OVGP1, PLVAP, TSSK4, NDRG1, XPNPEP2, IFIT2, VIT, AWAT1, NPNT, TMEM235, UROC1, CATSPER4, LIX1, GOLGA6L4, AXDND1, IRF8, IRF5, RNF17, R3HDML, VSTM1, LCN9, CYP1A1,
DGCR6, PTGIS, MTX1, DNAH12, CA5A, ZNF2, AKR1B10, CCL25, ZNF547, LRRC36, GABRD, SULT2B1, ZMYND15, RAD21L1, DNAJC22, ATP10B, NIPAL4, UTS2R, SAMD3, PTH2R, DCDC2B, OCM, FGR, KLK13, PLA1A,
IL1A, TAPBPL, SHISA8, SCNN1B, XK, CGB7, NR5A1, ALDH3B2, MAMLD1, RGS4, CETP, CCNO, PCDHAC2, KRT36, ADRA1D, C22orf31, FRMPD2, PADI6, ZPLD1, FCAR, PGM5, CEACAM20, PRCD, ZNF835, STRC,
NRGN, MS4A12, SIDT1, PARP15, SNTN, ORM1, CYP2W1, LAMP3, LRRC74B, CYP2C19, CYP2D6, PATE2, PATE1, CLUL1, TRPM1, CSF1R, RTN4RL1, GALNT10, CD8B, RASA4, DHX30, DHX9, PLAC8L1, ADAM21, CCDC152,
GNE, TMEM242, GSPT2, GALE, NKX3-1, SGK1, MGST2, DECR2, PHAX, RAPGEF1, CEP43, RAI1, CINP, CEBPZ, KLRG2, ZNF507, PPIP5K1, GALNT7, ANKRD11, TOMM5, DCLRE1B, SS18, DISC1, KLHL17, MTX3,
SOCS6, CD44, NIN, SNRNP200, ING3, SHPK, TMEM43, ZNF214, ZNF862, NIPA2, MAPK9, CDC25B, ARHGAP32, SLC38A1, ACO1

Decreased expression (115):
TMEM163 ZNF717 DNAJB9 PRX CD200R1L MBNL3 SLC5A5 JAKMIP2 FZD6 ZCWPW1 FNDC5 PROKR1 C11orf68 GABRA3 C6orf136 INSL3 FAM89A IFI30 POC5 IPMK USP45 ZNF487 XIRP2 PLA2G12A FAM169A
TOR1A CKB CDH6 UBA3 ITPKB UBE2A SLC45A1 MOB2 TRPM6 E2F5 FUOM PIGK HYI COPB2 BIVM PLCZ1 SUSD2 SCRG1 GSG1 HCST GBA1 MEOX2 DTD1 DNAI2 TP73
SPAM1 CAPN11 TUBB4B PCDHA3 HCN2 SCN7A GNRHR CHD5 TMEM45B DGAT2 KLK14 EMILIN3 ZCCHC12 SLC47A2 FAM209A UBQLNL HSPB2 P2RX7 IL32 EYA4 REM2 CHRNB3 CDH22 SDS EBF3
FAM161B RNASE1 SHOC2 MANSC1 UBE2E2 TMEM38A IFNGR1 SRGAP3 FAM177A1 FOXB1 ZNF510 ITPA SLC5A4 CIRSR SHANK3 TPST1 GTF3C1 DYNLT5 CCL2 ABCC2 PLEKHN1 NEURL1B HMGCL SPTLC3 SMARCD1
LYPD6B FHDC1 SMOC2 HSBP1L1 RASD2 IQCC SKIDA1 STXBP5 PLA2G15 ENDOD1 CACNA1E DHX36 UBE2W UBE2D1 WDR35

Gene list: PLP2
proteolipid protein 2 (colonic epithelium-enriched). This gene encodes an integral membrane protein that localizes to the endoplasmic reticulum in colonic epithelial cells. The encoded protein can multimerize and may function as an ion channel. A polymorphism in the promoter of this gene may be linked to an increased risk of X-linked mental retardation. A pseudogene of this gene is found on chromosome 5. [provided by RefSeq, Jan 2010] (NCBI Entrez Gene Database, 5355)
